Gene set: Ibuprofen-275 mg/kg in Corn Oil-Rat-Liver-3d
Species: Rattus norvegicus
Database: Enrichr library DrugMatrix
Set type: genes differentially expressed in rat or human cells and tissues after a compound
Resource: https://ntp.niehs.nih.gov/drugmatrix/

Up-regulated or higher (268):
A2m, Abcb6, Abcf2, Abhd14b, Abi1, Acaa2, Acadm, Acat1, Acox1, Acsl1, Adam10, Adora3, Adss2, Ahcy, Ak3, Akap4, Akr1d1, Akr7a3, Alb, Aldh6a1, Ang, Apoa1, Apoa2, Apoc1, Arf4,
Arf5, As3mt, Tat, Atp5mc3, Baat, Banf1, Bkgd, Bmp15, Bsg, C13h1orf115, C1qa, C1qbp, C4bpa, Ccdc47, Ccdc80, Cd14, Cd302, Cdc42, Cdh17, Cdip1, Cdo1, Cela1, Cfi, Cldn3, Cltc,
Cmpk1, Coa5, Comt, Copa, Cops9, Copz1, Cp, Cpb2, Cpeb4, Cpt1a, Cr1l, Crb3, Creg1, Csad, Csrp1, Cth, Ctsc, Ctsd, Cxxc5, Cycs, Cyp1a2, Cyp2a2, Cyp2c11, Cyp2c22, Cyp3a18,
Cyp3a23-3a1, Dars1, Ddc, Ddx6, Dennd5a, Dhtkd1, Dio1, Dnajc3, Dpyd, Dusp2, Ece1, Echs1, Egfr, Lbp, Enpp2, Ephx1, F5, Fabp7, Fgb, Fmo1, Fth1, G6pc1, Gamt, Gars1, Gc,
Gchfr, Gda, Gdi2, Ghdc, Gldc, Glod5, Glyatl2, Gnpnat1, Golga7, Gpm6a, Gsap, Gstm1, Gstp1, Gstt3, Gucy1b2, Gys2, Hadhb, Hao2, Helz2, Hibadh, Hmga2, Hp, Hsd17b12, Hsd17b6, HSD3B,
Hsd3b7, Htra1, Icam1, Immt, Inhbe, Insig2, Isca2, Itih4, Jpt2, Kat2b, Kcna2, Khk, Pnp, Klkb1, Kynu, Larp4b, Lcn2, Ldha, Ldhal1, Lman1, LOC302085, LOC685548, Lrp1, Mal2, Maob,
Map2k5, Mcee, Mgst1, Mpc1, Mrpl16, Mrps5, Mrps7, Mst1, Mtarc2, Ndufb10, Ndufb11, Nedd4, Nipsnap1, Nipsnap3a, Nnt, Nrep, Nsmaf, Nt5e, Olr59, Orm1, Otc, Oxa1l, P4hb, Pabir1, Pah,
Pcbp1, Pck1, Pdia3, Pdia4, Pecr, Pef1, Perp, Pfkfb1, Pgam1, Pgrmc1, Pigr, Pkig, Plg, Pold4, Popdc2, Prdx1, Prkar2a, Prkd3, Proc, Prpsap2, Psma1, Psmd2, Rdh16, Rfx7, Rnf10,
Rpl6, Rps17, Rps3a, Rraga, Rrp7a, Samm50, Scp2, Sec11a, Sec11c, Sec22b, Sec31a, Selenbp1, Selenof, Selenoi, Selenop, Serp1, Serpina3m, Serpina3n, Serping1, Sft2d2, Shfl, Slc10a1, Slc16a1, Slc19a2, Slc25a3,
Slc27a2, Slc2a2, Slc37a4, Slc38a4, Slc39a8, Slc40a1, Smim14, Sod2, Spcs3, Srsf5, Ssr2, Ssr3, Stac3, Stard7, Steap3, Stmp1, Sult1a1, SULT1C1, Sult1e1, Tfrc, Thnsl2, Timm23, Tln2, Tm4sf4, Tmbim6,
Tmed2, Tmem176a, Tmem205, Tmt1a, Tor1a, Tpcn1, Tram1, Tsc22d1, Tspan12, Txnip, Ube2b, Ugdh, Ugt2b15, Unc5a, Uso1, Vps51, Vtn, Zfp36l1

Down-regulated or lower (332):
Abhd2, Acaa1b, Acadl, Acads, Acly, Acss2, Acy1, Adh1c, Adtrp, Aif1, Akap17a, Akr1a1, Akr1c14, Alad, Alcam, Aldh3a2, Amfr, Anapc11, Ankrd13c, Apcs, Apoa5, Apoe, Arg1, Arhgef3, Arhgef7,
Asgr1, Asgr2, Aspg, Atf3, Atg101, Atp5f1a, Atp5f1c, Atp5mf, Atp5pb, Atp5po, Atp6v1c1, Atp6v1f, Avpr1a, Azgp1, Bag3, Bola1, Btf3, Btg2, C1qc, C3, C5l1, C9, Ca3, Calm2, Camk1,
Canx, Carhsp1, Cavin3, Ccdc126, Ccl6, Cd74, Cdc50a, CES5, Cfap20, Chchd3, Churc1, Clta, Cmbl, Commd9, Cope, Cops4, Cox19, Cox7b, Cpa1, Ctsl, Cxcl12, Cyp2c6, Cyp2e1, Cyp51, Cyp7a1,
Ddhd1, Dgat2, Dnajc15, Dnpep, Dpp4, Dpys, Eci3, Eef1b2, Eef2, Ehhadh, Eif2s1, Eif3g, Eif3h, Emc3, Etfb, F10, Fabp1, Fads1, Fads2, Fahd2a, Fam89b, Fam98a, Farp2, Fasn, Fbp1,
Fbxw5, Fcgrt, Fdft1, Fetub, Fmo5, Ftcd, Gadd45a, Gadd45gip1, Gbe1, Gck, Gdf15, Gk, Glmp, Glod4, Glul, Gne, Gnmt, Grhpr, Grpel1, Gsta3, Gusb, Haao, Hacd2, Hadh, Hal,
Hexa, Hmg20b, Hmgb1, Hmgcr, Hmgcs1, Hmgn1, Hpn, Hsd17b2, Hspa8, Hspe1, Iah1, Ibsp, Id2, Idi1, Ier2, Ifrd1, Igfbp2, Il33, Ilk, Inpp5b, Itih3, Itpa, Jtb, Kmo, L3hypdh,
Laptm4b, Lcat, Lhpp, Lipc, Lmbrd1, LOC120101643, Ltap1, Luc7l2, Macrod1, Mat1a, Mfsd2a, Mgmt, Mlycd, Mrpl27, Mrpl28, Mrpl41, Mrpl9, Mrps16, Mrps24, Mrps35, Msmo1, Mtarc1, Mtx2, Mvd, Mvk,
Nae1, Naxd, Naxe, Ndufa3, Ndufa5, Ndufaf8, Ndufb5, Ndufb7, Ndufb8, Ndufs7, Ndufv2, Nedd8, Nit1, Nme1, Nme2, Nme3, Notch2, Npc2, Nsdhl, Nudt21, Nudt4, Nupr1, Osbpl9, Pacc1, Papss2,
Pccb, Pdcd2, Pdcd6ip, Pemt, Pfdn5, Pgap6, Pgcka1, Pgrmc2, Phb2, Pkdcc, Pklr, Plaat3, Plin3, Plpp3, Pmpca, Pmvk, Polg2, Pon1, Ppa1, Ppdpf, Ppp1ca, Prlr, Prodh2, Psma5, Psma6,
Psmb10, Psmb3, Psmb4, Psmb7, Psmc1, Psmc2, Psmd6, Psme1, Psme2, Psmg1, Pts, Puf60, Pxmp2, Pyroxd2, Rab11a, Rab29, Ran, Rbbp7, Rbis, Rbm8a, Rbp1, Rdh11, Retsat, RGD1309362, RGD1561181,
RGD1564906, RGD1565157, Rnase4, Rnaset2, Rpl10a, Rpl12, Rpl23, Rpl32, Rpl35a, Rpl39, Rps10, Rps11, Rps15, Rps19, Rps20, Rps6, Rps8, Rpsa, Rras2, S100a16, Sar1b, Sarnp, Sc5d, Sdf4, Selenoh,
Selenow, Serpina10, Serpina3c, Sert1, Shmt2, Slc22a1, Slc25a20, Slc25a25, Slc35b3, Slco2b1, Smad5, Snrnp25, Sod1, Son, Sparc, Spp2, Srd5a1, Srrm2, Srsf11, St3gal6, Stard10, Sub1, Sult2a1, Swi5, Tacr1,
Tars1, Tbca, Tcp1, Timm10, Timm8a1, Tmem11, Tmem135, Tmem14c, Tmem256, Tpt1, Trap1, Tsku, Tst, Txn1, Tyrobp, Ube2g2, Ube2l6, Uqcrh, Urah, Urod, Use1, Usp14, Usp3, Vdac3, Vegfa,
Vkorc1, Vrk3, Wbp1l, Wbp2, Xpo7, Yars1, Zfand6
